Set: ICAM4
Species: Homo sapiens
Database: Harmonizome dataset LINCS L1000 CMAP CRISPR Knockout Consensus Signatures
Description: intercellular adhesion molecule 4 (Landsteiner-Wiener blood group). This gene encodes the Landsteiner-Wiener (LW) blood group antigen(s) that belongs to the immunoglobulin (Ig) superfamily, and that shares similarity with the intercellular adhesion molecule (ICAM) protein family. This ICAM protein contains 2 Ig-like C2-type domains and binds to the leukocyte adhesion LFA-1 protein. The molecular basis of the LW(A)/LW(B) blood group antigens is a single aa variation at position 100; Gln-100=LW(A) and Arg-100=LW(B). Alternative splicing results in multiple transcript variants encoding distinct isoforms. [provided by RefSeq, Jul 2008] (NCBI Entrez Gene Database, 3386)
Link: https://ncbi.nlm.nih.gov/gene/3386
Set type: gene perturbation
Association: gene-gene associations by differential expression of gene A following perturbation of gene B
Measurement: gene expression by L1000 assay

Increased expression (250):
ID1, NUDT9, FGFR3, FIS1, PLK1, CHN1, SLC4A4, CA2, ADIRF, ID3, AUTS2, SSBP2, PCK1, FABP1, HBB, EHHADH, IMPDH2, CXCL14, GATM, KRT18, SNX5, SPARC, ZNF395, FASN, SCD,
AGT, METRN, LRIG1, RGS5, CSGALNACT1, HMGCS2, KRT20, FGF13, GPX3, ADH1C, SEPHS1, OLFM4, RGCC, UGT2B28, TSPAN13, GRB14, NETO2, FGFR2, AKR1B10, NHERF1, GNAS, LGALS4, GPM6A, ZBTB18, ALDOB,
NHS, CRIP2, DCXR, SPARCL1, DDR2, TACC3, KIF20A, FLRT3, UCHL1, AQP1, RPA3, SLC3A1, FZD5, REG3A, NEBL, CPE, CSRP2, TCIM, GOLM1, MKKS, CD99, AKR1C3, PLVAP, ESD, FRZB,
ERG, GALNT7, SORL1, VPS72, DEFA5, AHCY, ACKR3, ATP1A2, CETN2, CTSK, OXA1L, CDC20, CBS, PBX3, SERPINB8, NPTX2, RBMX, PPP1R3C, DAXX, BMP4, RCAN2, HYAL2, TPX2, NGRN, AGPAT5,
CYTL1, CCL2, BBOX1, EIF2AK2, TM4SF4, ACD, PBK, HHEX, TFDP1, SYBU, L1CAM, COL18A1, EIF1AY, SNRK, CD40, ABLIM1, MLH1, CYBRD1, SHMT1, APOLD1, PDK4, GUCY1A1, PON2, ETNPPL, PTPRZ1,
SEMA6A, PGCKA1, LAGE3, MET, HNRNPA3, CLC, CENPX, TMEM47, KIFC1, CALCRL, CYB5A, SST, PIP4K2B, CEMIP2, CAV1, CNBP, TRAPPC2L, APOB, SNX13, PRIM1, SERPINA3, DKK3, FOXF1, MGAM, HAT1,
CLU, CLCA1, PXMP2, DHRS3, PSMF1, ADAT1, SDC2, MECOM, APMAP, EPHB4, HMGB3, CYP3A4, MCAM, TMSB15A, MOCS2, MYO5C, MTREX, SNRPA, PDZK1, AURKB, APOC3, TMEM255A, IFRD2, PFDN5, GGH,
CDCA3, NES, EGLN3, CLIC5, DAG1, SAP30, PDE4B, CFH, FTSJ3, FBL, NCAPH, PPARG, POLD2, TKTL1, HSBP1, HMGB1, RUVBL1, FAM13A, CKS1B, COL4A3, SLC25A5, SEC14L1, XRCC5, TM4SF5, ERGIC3,
SLC19A1, CPS1, GSTO1, STOM, NQO2, TXNDC9, IFIT1, FAM107A, TMT1A, ACAT2, AFF1, SPRED2, PPA2, SRSF6, UQCRC1, TECR, PSMD10, NELL1, SHLD2, UBE2E3, ARL3, PMS1, KCNN3, FTO, PRC1,
TGFB1, PAK2, HSPA4, H2AX, DEFB1, HILPDA, CAPZA2, COMMD10, SPOCK2, ADK, PGD, GBA1LP, ST6GAL1, ASPH, MAB21L2, ALDH1A1, KIF14, CD320, ID2, IQGAP2, RIDA, MYBL1, HLA-DMB, CDS1, ATP5MC2

Decreased expression (249):
TXLNA, COG7, HERPUD1, RTN2, HS2ST1, PITX3, SERPINB2, TMEM158, COL6A3, SERPINF1, KRT15, CHAC1, WDR7, FN1, GABRP, AMIGO2, THBS1, KRT23, RNPS1, SNAI2, IKZF1, PHLDA2, CXCL8, CEACAM5, APOD,
MMP7, MICAL2, GATA6, TNFAIP2, LAMB3, DDAH1, PKP1, GAS1, HMOX1, NAV3, CPM, NPIPB3, CD55, STC2, KRT14, SRPX, DCN, CX3CR1, RRAGA, CSRP1, KRT19, KRT7, DHRS2, QPCT, MLPH,
PTGES, TSPO, CMAHP, GUSBP3, CD84, JUNB, BPIFA1, CITED2, SPON2, H2BC12, CCNA2, TFPI, TUFT1, CEL, FGFR1, WT1, PLIN3, DSP, TNFSF4, TRIB2, COCH, ABCC10, VCL, LIF, NOTCH2NLA,
CXCL13, ALOX15B, ZNF426, NID2, PCP4, CHIC2, PLIN2, CSRP3, ENC1, ZNF160, CTBS, ZMAT3, AKIRIN1, PRSS21, ITGBL1, CD163, NPAS2, ALDH1A3, H2BC5, DRAP1, GADD45A, BTG2, IFI6, KDELR3, PRPS2,
DEGS1, OGFRL1, DUSP5, RECQL, IFI27, CEMIP, KLK11, ASS1, SRPX2, ZEB2, FBXO11, IRF4, CD7, THBS2, CLDN4, ACTN1, ATP8B1, COLEC12, EVI5, BIK, IBTK, ATP2B4, PLSCR3, ASNS, CKM,
LCN2, CEBPB, SLC6A14, OSR2, INPP4B, ALOX5AP, SOAT1, KLHL24, SDC4, ISLR, DYNLL1, MEAF6, GREB1, CXCL3, CDH11, TIMP3, BCL2A1, CTSH, GFPT2, INHBA, CTSA, CYP1B1, MYBPC1, MUC5B, RGS17,
LXN, PERP, WSB1, TAGLN, AGR2, PEG3, SERPINB5, EPYC, TGFB1I1, DNAJC12, DLK1, ZNHIT6, SH3GLB1, FEM1C, GPX7, RIOK3, TGFBR3, STXBP2, RECK, DUSP2, PLD3, MYC, YBX3, CTSL, RTCA,
CCDC88A, EOGT, HAUS2, RRAGC, PTGS2, ZNF665, ZNF611, FOSL1, TNFSF9, ARHGEF2, SQSTM1, PYROXD1, MAP1LC3B, S100A11, MMP19, CD4, LBH, DNAJB2, PPL, KDM5A, RP2, PTGIS, HSPA1A, OAT, HSPB1,
HNMT, KCTD12, HAS2, HOMER1, VPS13B, FAIM, CTH, LUM, ADCY7, CHST2, YRDC, ZNF271P, EMP1, NOX4, MAFF, PDLIM4, TVP23B, NIBAN1, BHLHE41, IKBKE, RELB, AGO3, MAP4K5, FBXW12, RBBP5,
HPGDS, MINDY1, CCL20, GLS, SLC38A6, CD38, VAMP1, ALDH1A2, EPHB6, MEIS2, DUSP6, STS, TSPYL5, CALML5, BCL10, SMPDL3A, CSTA, SYT1, CILP, SPATA20, CCN3, GAPDH, MFSD1, NOTCH2
